Organism: Homo sapiens
Source: Enrichr library LINCS L1000 Chem Pert
Set type: genes differentially expressed after treatment with a drug or compound
Resource: https://clue.io/

Up-regulated or higher (77):
- MICB (MHC class I polypeptide-related sequence B)
- GADD45A (growth arrest and DNA damage inducible alpha)
- CDC42EP3 (CDC42 effector protein 3)
- RGS2 (regulator of G protein signaling 2)
- PCP4 (Purkinje cell protein 4)
- IGFBP2 (insulin like growth factor binding protein 2)
- CRELD2 (CRELD disulfide isomerase 2)
- PPP2R3C (protein phosphatase 2 regulatory subunit B''gamma)
- H2AC6 (H2A clustered histone 6)
- NEU1 (neuraminidase 1)
- HPGD (15-hydroxyprostaglandin dehydrogenase)
- ATF3 (activating transcription factor 3)
- ZMYM2 (zinc finger MYM-type containing 2)
- H1-2 (H1.2 linker histone, cluster member)
- GEM (GTP binding protein overexpressed in skeletal muscle)
- KLK11 (kallikrein related peptidase 11)
- CXCL12 (C-X-C motif chemokine ligand 12)
- GGCX (gamma-glutamyl carboxylase)
- TFF3 (trefoil factor 3)
- GREB1 (growth regulating estrogen receptor binding 1)
- RBBP8 (RB binding protein 8, endonuclease)
- TESC (tescalcin)
- GUSB (glucuronidase beta)
- TMEM158 (transmembrane protein 158)
- SCUBE2 (signal peptide, CUB domain and EGF like domain containing 2)
- EGR2 (early growth response 2)
- FABP7 (fatty acid binding protein 7)
- INHBB (inhibin subunit beta B)
- CGRRF1 (cell growth regulator with ring finger domain 1)
- KDM3A (lysine demethylase 3A)
- NFKB2 (nuclear factor kappa B subunit 2)
- CSRP2 (cysteine and glycine rich protein 2)
- EIF5 (eukaryotic translation initiation factor 5)
- ACP3 (acid phosphatase 3)
- PTBP2 (polypyrimidine tract binding protein 2)
- RELB (RELB proto-oncogene, NF-kB subunit)
- FOS (Fos proto-oncogene, AP-1 transcription factor subunit)
- PRDX2 (peroxiredoxin 2)
- PSMB8 (proteasome 20S subunit beta 8)
- AOC1 (amine oxidase copper containing 1)
- H2BC5 (H2B clustered histone 5)
- EPHA3 (EPH receptor A3)
- RPS4Y1 (ribosomal protein S4 Y-linked 1)
- RAMP1 (receptor activity modifying protein 1)
- EIF1AY (eukaryotic translation initiation factor 1A Y-linked)
- H4C11 (H4 clustered histone 11)
- SRSF7 (serine and arginine rich splicing factor 7)
- PELI1 (pellino E3 ubiquitin protein ligase 1)
- SQSTM1 (sequestosome 1)
- PAN2 (poly(A) specific ribonuclease subunit PAN2)
- CAV1 (caveolin 1)
- PLN (phospholamban)
- EZH2 (enhancer of zeste 2 polycomb repressive complex 2 subunit)
- TGFBI (transforming growth factor beta induced)
- SMNDC1 (survival motor neuron domain containing 1)
- SRSF11 (serine and arginine rich splicing factor 11)
- H1-10 (H1.10 linker histone)
- ESR1 (estrogen receptor 1)
- TNFRSF10B (TNF receptor superfamily member 10b)
- TENT5A (terminal nucleotidyltransferase 5A)
- PDLIM3 (PDZ and LIM domain 3)
- MMP7 (matrix metallopeptidase 7)
- CXCL14 (C-X-C motif chemokine ligand 14)
- H2BC8 (H2B clustered histone 8)
- IER5 (immediate early response 5)
- PSPC1 (paraspeckle component 1)
- RAD9A (RAD9 checkpoint clamp component A)
- OLFML2A (olfactomedin like 2A)
- SRD5A1 (steroid 5 alpha-reductase 1)
- TXNDC9 (thioredoxin domain containing 9)
- PPP1R15A (protein phosphatase 1 regulatory subunit 15A)
- CLEC2B (C-type lectin domain family 2 member B)
- CDKN1C (cyclin dependent kinase inhibitor 1C)
- EGR1 (early growth response 1)
- NUP58 (nucleoporin 58)
- DDIT3 (DNA damage inducible transcript 3)
- FOSL1 (FOS like 1, AP-1 transcription factor subunit)

Down-regulated or lower (52):
- PRRG1 (proline rich and Gla domain 1)
- TXN (thioredoxin)
- PSD3 (pleckstrin and Sec7 domain containing 3)
- EFHD1 (EF-hand domain family member D1)
- CASK (calcium/calmodulin dependent serine protein kinase)
- CRIM1 (cysteine rich transmembrane BMP regulator 1)
- ALOX5AP (arachidonate 5-lipoxygenase activating protein)
- ARPC1B (actin related protein 2/3 complex subunit 1B)
- B4GALT5 (beta-1,4-galactosyltransferase 5)
- DIPK1A (divergent protein kinase domain 1A)
- F12 (coagulation factor XII)
- CSTA (cystatin A)
- AMIGO2 (adhesion molecule with Ig like domain 2)
- YWHAZ (tyrosine 3-monooxygenase/tryptophan 5-monooxygenase activation protein zeta)
- LIMCH1 (LIM and calponin homology domains 1)
- URI1 (URI1 prefoldin like chaperone)
- ALDOA (aldolase, fructose-bisphosphate A)
- MBNL2 (muscleblind like splicing regulator 2)
- PLBD1 (phospholipase B domain containing 1)
- BEX1 (brain expressed X-linked 1)
- KRT7 (keratin 7)
- VIM (vimentin)
- ACTR2 (actin related protein 2)
- CAMK2N1 (calcium/calmodulin dependent protein kinase II inhibitor 1)
- ENC1 (ectodermal-neural cortex 1)
- S100A9 (S100 calcium binding protein A9)
- S100A7 (S100 calcium binding protein A7)
- PTGES (prostaglandin E synthase)
- CTSC (cathepsin C)
- MAGEA6 (MAGE family member A6)
- PI3 (peptidase inhibitor 3)
- CRISP3 (cysteine rich secretory protein 3)
- DAB2 (DAB adaptor protein 2)
- UCK2 (uridine-cytidine kinase 2)
- RGS5 (regulator of G protein signaling 5)
- PLAT (plasminogen activator, tissue type)
- LDHB (lactate dehydrogenase B)
- VCAN (versican)
- KRT18 (keratin 18)
- TRIB2 (tribbles pseudokinase 2)
- PDGFRA (platelet derived growth factor receptor alpha)
- ADAM10 (ADAM metallopeptidase domain 10)
- ALCAM (activated leukocyte cell adhesion molecule)
- KAZN (kazrin, periplakin interacting protein)
- PTGIS (prostaglandin I2 synthase)
- CTSZ (cathepsin Z)
- MAGEA3 (MAGE family member A3)
- TMX1 (thioredoxin related transmembrane protein 1)
- CHIC2 (cysteine rich hydrophobic domain 2)
- GPI (glucose-6-phosphate isomerase)
- HSPD1 (heat shock protein family D (Hsp60) member 1)
- SCAMP1 (secretory carrier membrane protein 1)

Gene set: LJP008 HCC515 24H-LY2603618-1.11
